Set: Posaconazole_NCI-H596
Species: Homo sapiens
Database: Harmonizome dataset Tahoe Therapeutics Tahoe 100M Perturbation Atlas
Description: Posaconazole perturbation in NCI-H596 cell line (Tahoe Therapeutics)
Set type: drug perturbation
Association: gene-drug perturbation associations by differential expression of gene following drug perturbation
Measurement: gene expression by RNA-seq

Increased expression (100):
ELL2, PLOD2, CTNNA1, HELZ, MBNL1, EEF2, GBE1, NCOR1, TRIO, COL5A2, PGK1, ITGB1, FYN, NKD1, DST, LDHA, HNRNPU, ENO1, NALF1, ZFAND3, SPTBN1, HSP90AB1, ROBO2, FLNB, JARID2,
FNDC3B, TOP2A, COPA, BNIP3L, ABL2, PTBP2, MYCBP2, CTIF, PUM1, SET, BRWD1, AKT3, VCL, ZNF292, PDE10A, FN1, MED13L, SPAG9, NAP1L1, RBM39, CENPF, MLLT10, PHF21A, MARCHF6, ERBIN,
RPL11, GPC6, ROBO1, WSB1, STC1, DCBLD2, NSMCE2, HNRNPA2B1, UBR5, TM4SF1, NFAT5, UBA6, MYO10, PDE4B, CKAP5, EZR, ESYT2, PRDX1, KTN1, SMYD3, NPM1, PRKDC, ITGA2, MKI67, PTPRG,
KDM4C, PICALM, POLR2A, ATXN2, MMAB, RPL26, MYOF, RPS14, RERE, IGF2BP2, SEPTIN7, CNOT2, EML4, PDE4D, GLG1, ANKRD11, PTP4A2, PUM2, RNF19A, PTPN14, RORA, GOLGB1, ARID4B, RTN4, TBL1XR1

Decreased expression (100):
- GAPDH (glyceraldehyde-3-phosphate dehydrogenase)
- VIM (vimentin)
- EGFR (epidermal growth factor receptor)
- TPT1 (tumor protein, translationally-controlled 1)
- EFNA5 (ephrin A5)
- GPRC5A (G protein-coupled receptor class C group 5 member A)
- MYO1E (myosin IE)
- ERC2 (ELKS/RAB6-interacting/CAST family member 2)
- LAMB3 (laminin subunit beta 3)
- LAMC2 (laminin subunit gamma 2)
- LAMA4 (laminin subunit alpha 4)
- RPL15 (ribosomal protein L15)
- RPS13 (ribosomal protein S13)
- ERO1A (endoplasmic reticulum oxidoreductase 1 alpha)
- PTPN12 (protein tyrosine phosphatase non-receptor type 12)
- CD55 (CD55 molecule (Cromer blood group))
- SLTM (SAFB like transcription modulator)
- RPL37 (ribosomal protein L37)
- AREG (amphiregulin)
- HSPA5 (heat shock protein family A (Hsp70) member 5)
- AGAP1 (ArfGAP with GTPase domain, ankyrin repeat and PH domain 1)
- EGR1 (early growth response 1)
- TTC3 (tetratricopeptide repeat domain 3)
- RPL12 (ribosomal protein L12)
- DLG1 (discs large MAGUK scaffold protein 1)
- TMSB10 (thymosin beta 10)
- EPS8 (EGFR pathway substrate 8, signaling adaptor)
- ACTG1 (actin gamma 1)
- SEMA3A (semaphorin 3A)
- SLC25A37 (solute carrier family 25 member 37)
- TOP1 (DNA topoisomerase I)
- CDH13 (cadherin 13)
- RPS23 (ribosomal protein S23)
- ITGA6 (integrin subunit alpha 6)
- EIF1 (eukaryotic translation initiation factor 1)
- TM9SF3 (transmembrane 9 superfamily member 3)
- RPS4X (ribosomal protein S4 X-linked)
- RAD21 (RAD21 cohesin complex component)
- ALCAM (activated leukocyte cell adhesion molecule)
- YAP1 (Yes1 associated transcriptional regulator)
- RPS24 (ribosomal protein S24)
- RAB1A (RAB1A, member RAS oncogene family)
- FHIT (fragile histidine triad diadenosine triphosphatase)
- TMTC2 (transmembrane O-mannosyltransferase targeting cadherins 2)
- CXCL8 (C-X-C motif chemokine ligand 8)
- SERPINE1 (serpin family E member 1)
- SND1 (staphylococcal nuclease and tudor domain containing 1)
- PTMA (prothymosin alpha)
- OLA1 (Obg like ATPase 1)
- PRKCA (protein kinase C alpha)
- ZSWIM6 (zinc finger SWIM-type containing 6)
- RPL34 (ribosomal protein L34)
- PTK2 (protein tyrosine kinase 2)
- HMGA2 (high mobility group AT-hook 2)
- BIRC6 (baculoviral IAP repeat containing 6)
- ZBTB20 (zinc finger and BTB domain containing 20)
- ARHGAP26 (Rho GTPase activating protein 26)
- PITPNC1 (phosphatidylinositol transfer protein cytoplasmic 1)
- LMO7 (LIM domain 7)
- RPS16 (ribosomal protein S16)
- HSP90B1 (heat shock protein 90 beta family member 1)
- PARD3 (par-3 family cell polarity regulator)
- GPHN (gephyrin)
- IGFBP3 (insulin like growth factor binding protein 3)
- MAP4K4 (mitogen-activated protein kinase kinase kinase kinase 4)
- NIPBL (NIPBL cohesin loading factor)
- GCLC (glutamate-cysteine ligase catalytic subunit)
- SEPTIN2 (septin 2)
- DOCK5 (dedicator of cytokinesis 5)
- EIF4G2 (eukaryotic translation initiation factor 4 gamma 2)
- KCNMA1 (potassium calcium-activated channel subfamily M alpha 1)
- RPL23 (ribosomal protein L23)
- CANX (calnexin)
- SOD2 (superoxide dismutase 2)
- SEMA4B (semaphorin 4B)
- HDLBP (high density lipoprotein binding protein)
- PMEPA1 (prostate transmembrane protein, androgen induced 1)
- RPL37A (ribosomal protein L37a)
- IER3 (immediate early response 3)
- DSCAM (DS cell adhesion molecule)
- RPL31 (ribosomal protein L31)
- PSMA7 (proteasome 20S subunit alpha 7)
- PRELID2 (PRELI domain containing 2)
- CHD9 (chromodomain helicase DNA binding protein 9)
- PDIA3 (protein disulfide isomerase family A member 3)
- PPP6R3 (protein phosphatase 6 regulatory subunit 3)
- APLP2 (amyloid beta precursor like protein 2)
- PCBP2 (poly(rC) binding protein 2)
- RPL32 (ribosomal protein L32)
- H3-3B (H3.3 histone B)
- STK24 (serine/threonine kinase 24)
- LPP (LIM domain containing preferred translocation partner in lipoma)
- ANXA2 (annexin A2)
- CDKAL1 (CDKAL1 threonylcarbamoyladenosine tRNA methylthiotransferase)
- CDK13 (cyclin dependent kinase 13)
- FNIP1 (folliculin interacting protein 1)
- FTL (ferritin light chain)
- LRP1B (LDL receptor related protein 1B)
- VMP1 (vacuole membrane protein 1)
- RPLP0 (ribosomal protein lateral stalk subunit P0)
